# SOX5

Organism: Homo sapiens
Source: Harmonizome dataset CM4AI KOLF21J CRISPRi Gene Perturbation Atlas
Set type: gene perturbation
Association: gene-gene perturbation associations by differential expression of gene A following perturbation of gene B
Measurement: gene expression by RNA-seq

SRY (sex determining region Y)-box 5. This gene encodes a member of the SOX (SRY-related HMG-box) family of transcription factors involved in the regulation of embryonic development and in the determination of the cell fate. The encoded protein may act as a transcriptional regulator after forming a protein complex with other proteins. The encoded protein may play a role in chondrogenesis. A pseudogene of this gene is located on chromosome 8. Multiple transcript variants encoding distinct isoforms have been identified for this gene. [provided by RefSeq, Jul 2008] (NCBI Entrez Gene Database, 6660)

Increased expression (247):
CA1, PROP1, WNT8B, TLE7, MMP20, FAM216B, PRDM16, HLA-DPA1, CLXN, SPDYE11, ACVRL1, UMODL1, HBG2, RFPL3, ADAMTSL5, BHLHE40, GUCY2D, ZNF556, TMEM71, OPRM1, TSPEAR, ERAP2, CFAP276, SLX1B, TGM6,
TTC36, SLC28A1, CLEC20A, GCM2, MUCL3, CATSPERZ, KCNK15, GPR6, TMEM184A, WFDC11, ZC2HC1B, AREG, IRX5, NLRP9, POPDC2, H2BC3, HECW2, BLNK, KLHL33, DPF3, RAET1G, ZNF98, P2RY2, PRDM7, GJA9,
GJA5, C5orf52, C4orf17, SLC22A25, LRRC72, CCR8, FOXI2, BEST3, ROPN1, MIA, GDF10, NHLRC4, CEMP1, UCN, SLC25A41, OLIG3, TMPRSS3, TAS2R1, TAS1R1, SLC2A5, MYOM2, MYOM3, UMOD, AFM, OR1A1,
PARVG, USP26, MS4A4E, SIGLECL1, PI16, GATA6, HTR3E, ADRB2, CAPN9, MINDY4B, CYP1A1, TTC16, SST, SVOP, KCNV1, SPMIP7, ITGB7, ITGB2, AMH, ZNF750, PCDH12, LY6S, C2orf66, REELD1, TBC1D10C,
SERINC4, CPA4, IRF2-DT, LINC02268, RSPH10B, DRD2, HTR1B, AGAP2, C1orf105, GPR150, KLHDC1, KCNA5, ADAM18, FKBP1C, IL18RAP, COXFA4L2, UFSP1, LDLRAD1, NKX6-2, SIGLEC11, OTOP2, OTOP1, GPR61, OR5B2, SEL1L2,
CCNI2, ALDH3A1, LGALS14, ITGA8, TPPP3, CTAGE15, H4C12, CSTA, EXTL1, TIGIT, SLC14A2, H2BK1, CABP5, ZNF132, NACA2, IL37, KCNK4, LOC124903233, GREP1, KRT14, CMTM2, GH2, ETNPPL, HHIPL2, NPAS4,
FNDC9, AMER2, KLHL1, ADIRF, HCRT, OR1B1, EHF, NOX1, B3GALT4, NEXMIF, TGFB3, ZSWIM5, POLRMT, ZNF343, TRPV3, SLC15A3, GRK3, PYCR2, UNC5C, POMGNT2, CHST4, ACTN1, RPS2, SCARA3, TAGLN,
PLP1, SHF, NFKBIB, TRMT10C, SPTBN4, ZYG11A, TGIF1, FHL2, ARL6IP4, ADAMTS10, MET, CASP8AP2, H2AC16, CRLF2, GPSM1, ZBTB25, RAB1B, CIMAP2, GPR22, LRRTM2, ZNF747, ADCY4, ASAH1, GOLGA6L7, SEPTIN4,
TMEM179, LRRC63, MEIOB, ASCL2, ZNF883, C10orf105, AKR1A1, CISD2, ICOSLG, BRI3BP, DIS3L2, CASD1, COBLL1, RAP1B, UTP11, PBX4, MIMS2, SLC39A7, CCDC85B, SNX30, TNFRSF10B, WDPCP, LRP12, MSANTD2, ADAM22,
ELK1, BIN1, MPP7, UBIAD1, CELF1, RFX5, TRIOBP, TRAM2, HMG20A, SYNPO, FASTK, TMEM158, PGBD1, PLEKHM3, ZNF699, INPPL1, RIPOR3, ABCD4, MPZL3, ASB8, RSL24D1, JAK2

Decreased expression (147):
KLK13, TAS2R30, RPL3L, TMC8, SLC5A11, GTSF1, EGFL6, VENTX, TRAF1, AHSP, CAMK1G, MAG, C1orf87, TLE6, AKR1B15, SIM1, OR2A14, LIX1, GIPR, FOXA2, PIWIL3, A1CF, PIWIL1, SLC8A3, TMEM86A,
ABCA10, FAM161B, SACK1A, CORO6, SYNE3, MTTP, MED17, EPHA10, INHBC, DAW1, SPINK1, INSL3, GBX1, SCGB1A1, CRACDL, SRL, LRRC8C-DT, HCK, SHISA7, LOX, DCLK3, ADRA1A, PKNOX2, SCGB3A2, RENBP,
PTAFR, ZBTB7C, EIF4H, FOCAD, KLHL7, ANPEP, RALA, GAL3ST1, CLTC, AGAP9, CFAP418, SLC1A2, TSC22D4, L1CAM, IGSF21, CHD7, CNIH4, SENP3, PHKG2, TOR2A, C17orf113, PKD1L1, FNDC11, NTNG2, CXCL14,
TMEM150C, BCL2L14, ZNF18, TMBIM4, RTRAF, RABGGTA, MGST2, SAMHD1, NKAPD1, DYNLL2, STPG4, ROR1, PTP4A2, SLC5A4, LRRC37A3, FGF22, PADI2, OCIAD1, SGSH, MICOS10, ZNF84, CFAP70, STAG2, TMC7, ZNF680,
IMP4, CALB1, KBTBD12, USP13, TGFBR2, DCTD, PEPD, VKORC1L1, SREBF1, TAPBPL, SUSD6, STX3, ACTG2, KCNB2, ACTR3B, RIMOC1, LSR, CENPI, ENTREP1, OGA, FAM111B, POLR2M, SDHD, EFHC2, ACSM3,
PPP1CB, SART3, AGPAT4, DTD2, GANAB, ADGRB1, MYBBP1A, VIPR2, ATF5, AQP5, CXorf38, SRRD, MAPK4, HTR1F, CCDC148, DPYSL2, RASL11B, CAMTA2, CYP2S1, OTUD7A, LARGE1, DEGS2
